LJP008 PC3 24H-belinostat-0.12
Homo sapiens, Enrichr library LINCS L1000 Chem Pert

Set type: genes differentially expressed after treatment with a drug or compound
Resource: https://clue.io/

Up-regulated or higher (78):
- ABHD2 (abhydrolase domain containing 2, acylglycerol lipase)
- ADH1B (alcohol dehydrogenase 1B (class I), beta polypeptide)
- ADO (2-aminoethanethiol dioxygenase)
- AKR1B10 (aldo-keto reductase family 1 member B10)
- AMDHD2 (amidohydrolase domain containing 2)
- APOD (apolipoprotein D)
- AREG (amphiregulin)
- ATF3 (activating transcription factor 3)
- BAMBI (BMP and activin membrane bound inhibitor)
- BCL11B (BCL11 transcription factor B)
- BEX4 (brain expressed X-linked 4)
- BTG2 (BTG anti-proliferation factor 2)
- C7 (complement C7)
- CD24 (CD24 molecule)
- CD55 (CD55 molecule (Cromer blood group))
- CEACAM6 (CEA cell adhesion molecule 6)
- CXCL8 (C-X-C motif chemokine ligand 8)
- CYFIP2 (cytoplasmic FMR1 interacting protein 2)
- DHRS2 (dehydrogenase/reductase 2)
- DNAJC12 (DnaJ heat shock protein family (Hsp40) member C12)
- DSC2 (desmocollin 2)
- EGR2 (early growth response 2)
- ETNK1 (ethanolamine kinase 1)
- ETV1 (ETS variant transcription factor 1)
- FADS3 (fatty acid desaturase 3)
- FLNA (filamin A)
- FOXG1 (forkhead box G1)
- GAGE3
- GREM1 (gremlin 1, DAN family BMP antagonist)
- GRN (granulin precursor)
- HBB (hemoglobin subunit beta)
- HGF (hepatocyte growth factor)
- HLA-DQA1 (major histocompatibility complex, class II, DQ alpha 1)
- HLA-DQB1 (major histocompatibility complex, class II, DQ beta 1)
- HOPX (HOP homeobox)
- IDS (iduronate 2-sulfatase)
- ISL1 (ISL LIM homeobox 1)
- ITM2A (integral membrane protein 2A)
- KIF5C (kinesin family member 5C)
- KRT15 (keratin 15)
- LGALS4 (galectin 4)
- LRRFIP1 (LRR binding FLII interacting protein 1)
- MAF (MAF bZIP transcription factor)
- MAGEA3 (MAGE family member A3)
- MAGEA6 (MAGE family member A6)
- MAOB (monoamine oxidase B)
- MAP7 (microtubule associated protein 7)
- MOXD1 (monooxygenase DBH like 1)
- MVP (major vault protein)
- NDN (necdin, MAGE family member)
- NDRG1 (N-myc downstream regulated 1)
- NELL2 (neural EGFL like 2)
- NHERF1 (NHERF family PDZ scaffold protein 1)
- OLFM4 (olfactomedin 4)
- PALLD (palladin, cytoskeletal associated protein)
- PCDH9 (protocadherin 9)
- PERP (p53 apoptosis effector related to PMP22)
- PLAAT4 (phospholipase A and acyltransferase 4)
- PLEKHA5 (pleckstrin homology domain containing A5)
- RAC2 (Rac family small GTPase 2)
- RGS2 (regulator of G protein signaling 2)
- RHOBTB3 (Rho related BTB domain containing 3)
- S100A14 (S100 calcium binding protein A14)
- SH3BGRL3 (SH3 domain binding glutamate rich protein like 3)
- SPINK1 (serine peptidase inhibitor Kazal type 1)
- SRD5A1 (steroid 5 alpha-reductase 1)
- TMSB15A (thymosin beta 15A)
- TNFSF10 (TNF superfamily member 10)
- TOX3 (TOX high mobility group box family member 3)
- TPD52 (tumor protein D52)
- TPD52L1 (TPD52 like 1)
- TSPAN13 (tetraspanin 13)
- TSPAN8 (tetraspanin 8)
- TUBB2A (tubulin beta 2A class IIa)
- VAT1 (vesicle amine transport 1)
- WASF1 (WASP family member 1)
- WDTC1 (WD and tetratricopeptide repeats 1)
- WNT5A (Wnt family member 5A)

Down-regulated or lower (61):
- HOMER3 (homer scaffold protein 3)
- SERPINH1 (serpin family H member 1)
- PON2 (paraoxonase 2)
- CPE (carboxypeptidase E)
- MT1E (metallothionein 1E)
- CRIM1 (cysteine rich transmembrane BMP regulator 1)
- GOLGA8H (golgin A8 family member H)
- GSAP (gamma-secretase activating protein)
- ADI1 (acireductone dioxygenase 1)
- BASP1 (brain abundant membrane attached signal protein 1)
- ZMYM2 (zinc finger MYM-type containing 2)
- MT1H (metallothionein 1H)
- CYBRD1 (cytochrome b reductase 1)
- SH3YL1 (SH3 and SYLF domain containing 1)
- MT2A (metallothionein 2A)
- PDIA6 (protein disulfide isomerase family A member 6)
- GTF3A (general transcription factor IIIA)
- TMT1A (thiol methyltransferase 1A)
- NFKBIA (NFKB inhibitor alpha)
- ALDH5A1 (aldehyde dehydrogenase 5 family member A1)
- CNDP2 (carnosine dipeptidase 2)
- IGFBP7 (insulin like growth factor binding protein 7)
- NID1 (nidogen 1)
- TNS3 (tensin 3)
- ACAT2 (acetyl-CoA acetyltransferase 2)
- SLC5A6 (solute carrier family 5 member 6)
- GALNT12 (polypeptide N-acetylgalactosaminyltransferase 12)
- PLVAP (plasmalemma vesicle associated protein)
- NTS (neurotensin)
- DCXR (dicarbonyl and L-xylulose reductase)
- CD36 (CD36 molecule (CD36 blood group))
- DMTF1 (cyclin D binding myb like transcription factor 1)
- ARPC1B (actin related protein 2/3 complex subunit 1B)
- MT1G (metallothionein 1G)
- TOP2A (DNA topoisomerase II alpha)
- ADGRA3 (adhesion G protein-coupled receptor A3)
- FKBP11 (FKBP prolyl isomerase 11)
- DDX3Y (DEAD-box helicase 3 Y-linked)
- SLC7A1 (solute carrier family 7 member 1)
- P4HTM (prolyl 4-hydroxylase, transmembrane)
- TLCD3A (TLC domain containing 3A)
- ASS1 (argininosuccinate synthase 1)
- KIF14 (kinesin family member 14)
- SMYD2 (SET and MYND domain containing 2)
- CTSG (cathepsin G)
- NME4 (NME/NM23 nucleoside diphosphate kinase 4)
- LDLR (low density lipoprotein receptor)
- PACSIN3 (protein kinase C and casein kinase substrate in neurons 3)
- MT1F (metallothionein 1F)
- NNT (nicotinamide nucleotide transhydrogenase)
- COL5A2 (collagen type V alpha 2 chain)
- HSPH1 (heat shock protein family H (Hsp110) member 1)
- GPX7 (glutathione peroxidase 7)
- MT1HL1 (metallothionein 1H like 1)
- ZMYND11 (zinc finger MYND-type containing 11)
- LGALS3 (galectin 3)
- KEAP1 (kelch like ECH associated protein 1)
- GSDME (gasdermin E)
- CAV1 (caveolin 1)
- HMGB1 (high mobility group box 1)
- PLOD2 (procollagen-lysine,2-oxoglutarate 5-dioxygenase 2)
